Celecoxib_NCI-H1792
Homo sapiens, Harmonizome dataset Tahoe Therapeutics Tahoe 100M Perturbation Atlas

Celecoxib perturbation in NCI-H1792 cell line (Tahoe Therapeutics)

Set type: drug perturbation
Association: gene-drug perturbation associations by differential expression of gene following drug perturbation
Measurement: gene expression by RNA-seq

Increased expression (100):
- PCBP2 (poly(rC) binding protein 2)
- NAV2 (neuron navigator 2)
- HSP90B1 (heat shock protein 90 beta family member 1)
- NDRG1 (N-myc downstream regulated 1)
- GOLGA4 (golgin A4)
- P4HB (prolyl 4-hydroxylase subunit beta)
- HIVEP2 (HIVEP zinc finger 2)
- FAM13A (family with sequence similarity 13 member A)
- AKAP12 (A-kinase anchoring protein 12)
- GPRC5A (G protein-coupled receptor class C group 5 member A)
- MYC (MYC proto-oncogene, bHLH transcription factor)
- UBA6 (ubiquitin like modifier activating enzyme 6)
- KDM2A (lysine demethylase 2A)
- ESYT2 (extended synaptotagmin 2)
- APLP2 (amyloid beta precursor like protein 2)
- PLOD2 (procollagen-lysine,2-oxoglutarate 5-dioxygenase 2)
- PABPC1 (poly(A) binding protein cytoplasmic 1)
- ASPH (aspartate beta-hydroxylase)
- SMAD3 (SMAD family member 3)
- PRELID2 (PRELI domain containing 2)
- PHLDA1 (pleckstrin homology like domain family A member 1)
- PDK3 (pyruvate dehydrogenase kinase 3)
- PIAS2 (protein inhibitor of activated STAT 2)
- SOD2 (superoxide dismutase 2)
- AADAC (arylacetamide deacetylase)
- FBXL13 (F-box and leucine rich repeat protein 13)
- VEGFA (vascular endothelial growth factor A)
- ZNF292 (zinc finger protein 292)
- ASCC3 (activating signal cointegrator 1 complex subunit 3)
- RBMS3 (RNA binding motif single stranded interacting protein 3)
- EEF2 (eukaryotic translation elongation factor 2)
- GBE1 (1,4-alpha-glucan branching enzyme 1)
- SERPINE1 (serpin family E member 1)
- MYOF (myoferlin)
- HELZ (helicase with zinc finger)
- ECE1 (endothelin converting enzyme 1)
- P4HA1 (prolyl 4-hydroxylase subunit alpha 1)
- ZSWIM6 (zinc finger SWIM-type containing 6)
- KCNMA1 (potassium calcium-activated channel subfamily M alpha 1)
- HSP90AB1 (heat shock protein 90 alpha family class B member 1)
- INTS6 (integrator complex subunit 6)
- FHIP1A (FHF complex subunit HOOK interacting protein 1A)
- PFKP (phosphofructokinase, platelet)
- FAM107B (family with sequence similarity 107 member B)
- MT2A (metallothionein 2A)
- ANGPTL4 (angiopoietin like 4)
- GLS2 (glutaminase 2)
- BNIP3L (BCL2 interacting protein 3 like)
- ZNF638 (zinc finger protein 638)
- LIMCH1 (LIM and calponin homology domains 1)
- RPS6 (ribosomal protein S6)
- NBAS (NBAS subunit of NRZ tethering complex)
- SOS1 (SOS Ras/Rac guanine nucleotide exchange factor 1)
- PDIA3 (protein disulfide isomerase family A member 3)
- PARP8 (poly(ADP-ribose) polymerase family member 8)
- PTPN14 (protein tyrosine phosphatase non-receptor type 14)
- BRD2 (bromodomain containing 2)
- CA12 (carbonic anhydrase 12)
- HSP90AA1 (heat shock protein 90 alpha family class A member 1)
- RUNX1 (RUNX family transcription factor 1)
- RAD51B (RAD51 paralog B)
- AGPAT5 (1-acylglycerol-3-phosphate O-acyltransferase 5)
- IFI44L (interferon induced protein 44 like)
- HILPDA (hypoxia inducible lipid droplet associated)
- LCOR (ligand dependent nuclear receptor corepressor)
- ARIH1 (ariadne RBR E3 ubiquitin protein ligase 1)
- PDIA6 (protein disulfide isomerase family A member 6)
- PDIA4 (protein disulfide isomerase family A member 4)
- LOXL2 (lysyl oxidase like 2)
- SLIT2 (slit guidance ligand 2)
- NEBL (nebulette)
- KTN1 (kinectin 1)
- UBR5 (ubiquitin protein ligase E3 component n-recognin 5)
- FOSB (FosB proto-oncogene, AP-1 transcription factor subunit)
- ABTB2 (ankyrin repeat and BTB domain containing 2)
- RPL5 (ribosomal protein L5)
- PFKFB4 (6-phosphofructo-2-kinase/fructose-2,6-biphosphatase 4)
- MYADM (myeloid associated differentiation marker)
- NPM1 (nucleophosmin 1)
- TGFB1 (transforming growth factor beta 1)
- FNDC3B (fibronectin type III domain containing 3B)
- NHS (NHS actin remodeling regulator)
- FNIP1 (folliculin interacting protein 1)
- TAF4B (TATA-box binding protein associated factor 4b)
- TRIO (trio Rho guanine nucleotide exchange factor)
- ATP2B4 (ATPase plasma membrane Ca2+ transporting 4)
- HDAC9 (histone deacetylase 9)
- ERO1A (endoplasmic reticulum oxidoreductase 1 alpha)
- RAB8B (RAB8B, member RAS oncogene family)
- SERTAD2 (SERTA domain containing 2)
- GCLC (glutamate-cysteine ligase catalytic subunit)
- AP1G1 (adaptor related protein complex 1 subunit gamma 1)
- PKIA (cAMP-dependent protein kinase inhibitor alpha)
- TNIP1 (TNFAIP3 interacting protein 1)
- PTPRM (protein tyrosine phosphatase receptor type M)
- DCBLD2 (discoidin, CUB and LCCL domain containing 2)
- SEL1L (SEL1L adaptor subunit of SYVN1 ubiquitin ligase)
- SIK3 (SIK family kinase 3)
- EIF4G2 (eukaryotic translation initiation factor 4 gamma 2)
- PPFIBP1 (PPFIB scaffold protein 1)

Decreased expression (100):
TFPI2 GLCCI1 NRG1 NAMPT PTPN12 CD55 OSMR CYP1B1 ARHGAP5 STC1 FAM20C ZEB2 WSB1 PDE4D SIPA1L1 PTGS2 NRP1 AOPEP RASSF8 ABCA1 ZMYND8 TM4SF1 DPYD NPC1 CSGALNACT1
ETV6 APBB2 TPT1 SCD PITPNC1 VIM VRK2 RAB27B HIF1A MTSS1 ENOSF1 DNER CAMK1D SPRED2 GNB1 CDH13 NUMB ANTXR2 LOX S100A6 ZC3H12C EREG SERPINE2 RAI14 ABCA6
MAP4K4 EXT1 RBM39 HMGA2 HIPK2 HLA-B NTN4 CP PCNX1 CLMP GNA12 PSD3 NPAS2 BTG1 FN1 ANXA10 MAN2A1 RUNX2 IGF1R SNX9 PAPPA MECOM RAP1B DNAJC1 ANK3
TIMP3 IQGAP1 PID1 FDPS SEMA3A DENND4A TRPC4AP BZW1 CD44 THBD IFI16 RIGI BASP1 FRMD4A LTBP1 LRRFIP1 CEMIP RPS6KA3 GCC2 HPCAL1 SOX4 DOCK5 TMEM131 AHNAK CDK14
